Organism: Homo sapiens
Source: Enrichr library Proteomics Drug Atlas 2023
Set type: proteins whose abundance changes after treatment with a compound
Resource: https://www.nature.com/articles/s41587-022-01539-0

Up-regulated or higher (146):
ABCC2, ABHD4, ABTB1, ACVR2A, ADCY10, ARL16, ATF6B, ATXN1L, BAK1, BBS1, BDH2, BRSK2, C7, CACNA2D2, CAPN5, CCDC77, CFAP54, CNEP1R1, CNTRL, COL17A1, COQ4, CPLANE1, CREBZF, DHRS11, DHRS2,
DHRSX, DMD, DNAH6, DSTYK, DUSP6, E2F2, ELK4, ENTPD6, ESYT2, EVA1C, FABP6, FAM221A, FAM53B, FBXL8, FBXW4, FCHSD2, FGGY, FKBP1A, FOXC1, FOXRED2, FUNDC1, GEMIN7, GJC1, GLDC, GPCPD1,
ICA1, IFIT1, IGF1R, IGSF8, KIAA1191, KIAA1958, KLF4, KMT2B, KSR2, LIN7A, LNX2, LRP11, LRRIQ1, LYSMD2, M1AP, MAP2, MAP3K1, MEGF8, MIIP, MLLT6, MROH6, MT2A, NAA38, NDUFA11, NIBAN1,
NOVA1, NPHP3, NR4A2, OBSL1, ODC1, OGFOD3, OTX1, PBLD, PCK2, PCTP, PCYOX1L, PDE6D, PDE7A, PEG10, PICK1, PPP1R26, PREX1, PRG4, PTPRD, PUM1, RGN, RHBDD2, RNF126, SARDH, SBSN,
SDHAF4, SDSL, SEC22A, SEL1L3, SGCB, SHROOM1, SLC12A8, SLC16A6, SLC19A2, SLC30A6, SLC44A2, SLC67A1, SMIM19, SNAPIN, SNRPC, SQSTM1, SRD5A3, STYK1, TCEA2, TM7SF2, TMEM179B, TMEM200A, TMEM231, TMEM39B, TNFRSF1A,
TPM4, TRAF3IP2, TRPM4, TTLL4, UBXN8, UCHL5, UEVLD, UPP1, VCPKMT, VWA1, YPEL5, ZDHHC8, ZFYVE1, ZHX2, ZNF100, ZNF446, ZNF532, ZNF624, ZNF696, ZNF839, ZSCAN32

Down-regulated or lower (148):
PPTC7, RAB28, CEP55, CINP, VMA21, COL12A1, GLRX, ZKSCAN3, SLC38A2, NFAT5, SPSB3, AGAP2, BCAR3, FOXM1, CPA4, RXYLT1, MSMO1, TINAGL1, CCDC91, BLOC1S2, JUN, DNM1, PKM, AKAP12, LYPLA2,
LZTS1, PDCD7, GPATCH2L, TUBA4A, PLEKHG2, FBXW5, ENO1, TTC9, SH3YL1, FBXO44, VPS37C, ATP9A, HMGCR, JAK3, ANTXR1, PRDM15, METTL6, KLHL13, PGK2, QTGAL, KIF1B, LDLR, CTNND2, PLEKHG5, COL11A1,
ZNF57, ZFP36, FYN, FAM89A, SYVN1, PDP2, CRIM1, ELF3, MAPKAPK5, HLA-B, ACACB, WDR25, ALG13, TBC1D14, PLPP3, BCAR1, HEMK1, CDC6, SOCS7, SIVA1, CCND1, F3, ZBTB44, FBXO31, DUSP5,
SORBS1, BEND7, DEPDC1, SETD9, ARL6, TCHP, RBAK, PAH, TMEM177, AXL, SGSM1, COX7A2, SMAD3, INPP5E, UBE2W, FSTL1, RCHY1, SNIP1, GLS, CMC4, ENC1, VSIR, MICA, COBL, ERVK3-1,
PAQR7, HMCN1, PIK3C2B, CCN1, UBTD1, CRPPA, TEX15, CCNG1, THUMPD2, MAFK, TMEM242, KDM5B, TRIB1, FSD1L, FAM171B, PVR, QTMAN, TACSTD2, SET, SYK, DPH7, CACNB3, HACE1, FBXO17, APOBEC3B,
ZNF3, CCND3, XTBD1, GPBP1, FEM1C, SULF2, FURIN, ZEB1, DCHS2, COL6A3, SHANK2, TET1, SPRTN, VCAN, PRXL2C, PTRHD1, NCBP2AS2, ENDOV, SUMO2, COL14A1, SYTL3, FAM161A, MOB2

Gene set: BMS-911543
